Set: CPC016 ASC 24H-api-2-10.0
Species: Homo sapiens
Database: Enrichr library LINCS L1000 Chem Pert
Set type: genes differentially expressed after treatment with a drug or compound
Resource: https://clue.io/

Up-regulated or higher (30):
- ZNF821 (zinc finger protein 821)
- ICAM3 (intercellular adhesion molecule 3)
- RELB (RELB proto-oncogene, NF-kB subunit)
- TBC1D1 (TBC1 domain family member 1)
- PKP3 (plakophilin 3)
- TSPAN6 (tetraspanin 6)
- CAPN1 (calpain 1)
- CGGBP1 (CGG triplet repeat binding protein 1)
- PAK4 (p21 (RAC1) activated kinase 4)
- ZNF83 (zinc finger protein 83)
- KCNK5 (potassium two pore domain channel subfamily K member 5)
- BNC2 (basonuclin zinc finger protein 2)
- P4HA2 (prolyl 4-hydroxylase subunit alpha 2)
- REEP5 (receptor accessory protein 5)
- ATP2A3 (ATPase sarcoplasmic/endoplasmic reticulum Ca2+ transporting 3)
- ZBTB35 (zinc finger and BTB domain containing 35)
- HOXB8 (homeobox B8)
- ERGIC3 (ERGIC and golgi 3)
- MVB12B (multivesicular body subunit 12B)
- BRAP (BRCA1 associated protein)
- MELK (maternal embryonic leucine zipper kinase)
- ZNF768 (zinc finger protein 768)
- SYNRG (synergin gamma)
- LYRM1 (LYR motif containing 1)
- CYP4F11 (cytochrome P450 family 4 subfamily F member 11)
- GPER1 (G protein-coupled estrogen receptor 1)
- EBLN2 (endogenous Bornavirus like nucleoprotein 2)
- AOX1 (aldehyde oxidase 1)
- CTNNAL1 (catenin alpha like 1)
- ALOX5AP (arachidonate 5-lipoxygenase activating protein)

Down-regulated or lower (31):
ZNHIT2, ADCK2, GHR, ASRGL1, FGA, AP3D1, EPS8L1, ZFAND5, SATB1, CIB2, ARHGAP28, ADCY2, IKBKE, APMAP, NOP14-AS1, RPS6KA1, IQCH, FAM234B, AP1M2, CENPS, PPIC, MYL9, PTPN13, SLC1A4, TIMM17B,
POLE2, APBB2, BDH2, PPIB, PPID, BAD
